Gene list: CPC002 HCC515 24H-u0126-10.0
Species: Homo sapiens
Database: Enrichr library LINCS L1000 Chem Pert
Set type: genes differentially expressed after treatment with a drug or compound
Resource: https://clue.io/

Up-regulated or higher (72):
ACKR4 ACOX1 ACOX3 ADA ADCY9 AKR7A2 ALMS1 AMDHD2 AMOT AMZ2 ANKRD12 APOE ATP6V0E1 BCL2 CACNB2 CALCRL CCDC25 CD81 CEBPD CEP97 CFLAR CGA CLCNKB CLN3 CMAS
CUL5 CYP2R1 CYTH1 DNAJA2 DOCK2 DTX2 EP300 EPRS1 FEZ2 FRS2 FRZB GLRX GNAT1 GNL3L HDGFL3 HLTF HMBS IFNW1 IGSF3 ITGA8 KHSRP LMO4 LSM14A MAP4K5 MARS1
MPP3 NFATC4 NOL3 NOTCH1 NR3C1 NRP1 OGFRL1 PKP3 PNOC POLD4 PPP1R9A PTK2B RASGRF1 RPAP1 STK10 SYNGR3 TAPT1 TBX10 TENT4A TM4SF1 WIPF2 XBP1

Down-regulated or lower (79):
ACTB, ADAMTS7, AGK, ALG12, ALOX12, ALX3, AMACR, AMIGO2, AP1M2, ARSB, ASB1, AURKA, BBIP1, BTN3A1, C2CD2, CA4, CALU, CCND2, CCR9, CD47, CD6, CD84, CDKL5, CEND1, CENPA,
CES3, CHPF2, CIAO3, CLDN9, COL4A6, COL5A1, CPNE6, CTDP1, CTRL, CYP2D6, DAXX, DECR2, DEGS1, DNAH9, DPF2, DUSP3, EED, EGFR, EIF4G1, EPHA3, FAM234B, FGF18, FOXC2, FUBP1, GABRR2,
GATA3, GPATCH3, GUCA2B, HDAC6, HLA-DMA, HLA-DRA, ITGB5, ITPR1, JPT2, LINC01565, LSR, MBD3, NTRK2, OXCT1, PIP4K2B, PLEKHH3, PRPF18, PSME2, RAB31, RPL39L, RPN1, SH3BP5, SKIC2, STAT5B, TIMM17B,
UTP25, ZMIZ1, ZSCAN12, ZYX
